Organism: Mus musculus
Source: Enrichr library HDSigDB Mouse 2021
Set type: gene signatures collected for Huntington's disease research
Resource: https://www.hdinhd.org/

Genes (52):
- Add3 (adducin 3)
- Adgra3 (adhesion G protein-coupled receptor A3)
- Agtrap (angiotensin II, type I receptor-associated protein)
- Aimp1 (aminoacyl tRNA synthetase complex-interacting multifunctional protein 1)
- Arfgap1 (ARF GTPase activating protein 1)
- Arfgap3 (ARF GTPase activating protein 3)
- Arpp21 (cyclic AMP-regulated phosphoprotein, 21)
- C2cd5 (C2 calcium-dependent domain containing 5)
- Camk2a (calcium/calmodulin-dependent protein kinase II alpha)
- Ccdc177 (coiled-coil domain containing 177)
- Ccdc32 (coiled-coil domain containing 32)
- Ccndbp1 (cyclin D-type binding-protein 1)
- Chsy3 (chondroitin sulfate synthase 3)
- Clasp1 (CLIP associating protein 1)
- Cmss1 (cms small ribosomal subunit 1)
- Dclk3 (doublecortin-like kinase 3)
- Ddx28 (DEAD box helicase 28)
- Disp2 (dispatched RND transporter family member 2)
- Emcn (endomucin)
- Fau (FAU ubiquitin like and ribosomal protein S30 fusion)
- Fbrsl1 (fibrosin-like 1)
- Fos (Fos proto-oncogene, AP-1 transcription factor subunit)
- Fuom (fucose mutarotase)
- Gpr84 (G protein-coupled receptor 84)
- Iftap (intraflagellar transport associated protein)
- Ip6k2 (inositol hexaphosphate kinase 2)
- Kbtbd4 (kelch repeat and BTB (POZ) domain containing 4)
- Klhdc3 (kelch domain containing 3)
- Kmt2b (lysine (K)-specific methyltransferase 2B)
- Mapre3 (microtubule-associated protein, RP/EB family, member 3)
- Meig1 (meiosis expressed gene 1)
- Mier1 (MEIR1 treanscription regulator)
- Mtrf1l (mitochondrial translational release factor 1-like)
- Mvk (mevalonate kinase)
- Nr2c1 (nuclear receptor subfamily 2, group C, member 1)
- Pigb (phosphatidylinositol glycan anchor biosynthesis, class B)
- Plcb4 (phospholipase C, beta 4)
- Ppp3r2 (protein phosphatase 3, regulatory subunit B, alpha isoform (calcineurin B, type II))
- Prss12 (serine protease 12 neurotrypsin (motopsin))
- Rhob (ras homolog family member B)
- Rpn2 (ribophorin II)
- Scgn (secretagogin, EF-hand calcium binding protein)
- Septin8 (septin 8)
- Slc45a4 (solute carrier family 45, member 4)
- St8sia3 (ST8 alpha-N-acetyl-neuraminide alpha-2,8-sialyltransferase 3)
- Stum (mechanosensory transduction mediator)
- Tfrc (transferrin receptor)
- Tmem147 (transmembrane protein 147)
- Tmem208 (transmembrane protein 208)
- Tpm1 (tropomyosin 1, alpha)
- Tram1 (translocating chain-associating membrane protein 1)
- Ube2a (ubiquitin-conjugating enzyme E2A)

Set: Down-regulated Soluble Proteins In Cerebellum Of 5 Wk R6/2 Mice PXD004973
